Organism: Homo sapiens
Source: Enrichr library LINCS L1000 Chem Pert
Set type: genes differentially expressed after treatment with a drug or compound
Resource: https://clue.io/

Up-regulated or higher (22):
P2RY13 FKBP4 ATF4 PLCB3 CACNA1I C1QA ODAD2 CCDC144A ELAVL1 COL19A1 NABP1 BAIAP3 GNA11 LYPLA1 CAPZA2 ANGPT2 TMEM144 CD84 EIF4E2 C1QB MOG PLS1

Down-regulated or lower (25):
CDKN1B PMP22 ALPK3 CARD10 TRIB1 ITGB3 NR2F6 HUNK ITGB5 IL1B NPBWR2 BEX4 CEP57 IL22RA1 NPRL2 RBPJ RAB4A PNLIPRP2 PRAMEF11 ACOX1 ST3GAL6 RARB CHN2 DICER1 PMPCA

Gene list: CPC008 HT29 6H-kuc103672 kuc103672n-10.0
